# LJP006 MCF7 24H-PD-0325901-10

Organism: Homo sapiens
Source: Enrichr library LINCS L1000 Chem Pert
Set type: genes differentially expressed after treatment with a drug or compound
Resource: https://clue.io/

Up-regulated or higher (15):
MCL1, OXTR, SELENBP1, TPM2, GPER1, EIF1AY, CLU, GOLGA8A, GOLGA8B, GLUL, RPS4Y1, DDX3Y, APOC1, NUPR1, IGFBP3

Down-regulated or lower (24):
ADGRF5, ASPN, BRCA1, CDC42, CEBPZ, CPE, CXCL14, E2F2, EPAS1, F2RL1, FABP4, FGFR2, GPX3, H4C3, KRT23, MYBL1, PARP2, PLIN2, RGS5, S100P, SGCE, SMC1A, SPRED2, TUBB2A
